Organism: Homo sapiens
Source: Harmonizome dataset CM4AI KOLF21J CRISPRi Gene Perturbation Atlas
Set type: gene perturbation
Association: gene-gene perturbation associations by differential expression of gene A following perturbation of gene B
Measurement: gene expression by RNA-seq

Increased expression (297):
SERPINA11, MID2, ZNF233, ARSA, SERF1B, SLC9C2, ZNF792, ADAMTSL2, GUCY2D, B3GALT4, RPL3L, CACNB1, SH3RF3, CC2D2B, LBP, GABRA2, METRNL, SLC16A11, SERPINE1, USP27X, ZNF816, SLC25A45, VSTM2B, NME8, ACCS,
QRFPR, KCNJ2, C6orf52, ARRDC2, CA10, PRSS27, GPR78, NOXRED1, CYGB, PSTPIP1, ZFP36, NLRP1, GALNT5, LPA, CDCP2, KCNK17, ANXA9, BTBD18, OTOL1, TECTA, RGPD3, KCNE2, CRIP1, NPIPA5, OXT,
PRDM16, ASNS, PLXNA2, ABCA2, IL18R1, DCHS1, TIE1, SPDYE2B, SAXO5, MYZAP, NBPF10, ENKUR, ZNF600, PELI3, RASD2, KCND3, KL, RNF183, NOXA1, DNAL4, FAM131C, DNAAF1, CAPN3, UNC93A, APP-DT,
MAP3K4-AS1, H2BC8, SHISAL2A, H4C6, INSYN2B, GARIN1B, TAMALIN, NTMT2, MYORG, ELFN2, RAG1, TMEM179, GJD3, SPSB1, PLCXD3, USH1G, ARHGDIG, SCARA5, PRH1-TAS2R14, TMPRSS11D, SOX8, GRHL1, PROKR2, ADAMTS5, JAG2,
GABRB2, RHOXF2, CACNA1G, FAM186B, PRR18, SEMA3D, ARHGEF38, PDE1A, NR1I3, CALCA, SCN10A, CD48, PANX2, STAR, CCDC13, ADGRE5, FICD, IBA57, OCM, MAOB, MAP1A, GRIN1, TUBA8, SLC14A1, DYDC1,
VIL1, KCNK2, SBSPON, DACT3, TPTE2, NANP, FCRLB, ACOX3, AMH, CCDC159, OR52L1, CERKL, NADSYN1, CNTD1, SEC14L6, MEIS1, ENOX1, CAMK2A, XK, TBC1D10A, FBP2, HCLS1, CXCR2, CXCR4, TBKBP1,
SIT1, GPR18, PHYHIP, C11orf96, KLK10, NFKB2, P2RX3, SCARF1, CPA6, BMX, SDSL, FES, TRPM1, SMIM1, FGF18, POTEI, PCDH19, DAND5, SLC38A8, TRAM1L1, MYLK4, LDLRAD2, SLX1A, RTN1, FRMPD2,
MORC1, BMP8B, TMPRSS15, TMPRSS13, SYTL5, NUTM2G, ABCA13, DOC2B, SLC22A31, HLA-DQB1, MRGPRF, GNG3, CTSF, ZMYND10, IP6K3, ACSM1, PRAM1, ECM1, NR1D1, RABIF, H3-3A, CENPVL3, SERPINI1, RIN3, ZNF384,
MARS2, RUFY2, RMDN3, CTCFL, F2RL1, FAT2, PTTG1, ZNF682, NPC2, KBTBD8, ZNF266, CRYBB1, TUBB4A, TMEM223, GUCA1A, TRAPPC2, GPR173, BCL3, SDCCAG8, SLC25A27, RAB11A, SCAP, MRPS33, RPUSD2, NUSAP1,
USE1, DEPDC7, MATK, SLC9A9, GPRIN1, CHKB, VWA2, NAIF1, FBRS, AFG2B, INPP5A, EPCAM, LYPLAL1, SARS1, PACS2, DPAGT1, ZWINT, HSPH1, RTL8C, DDX46, MED7, MAT2A, C1orf122, NLGN4X, CAMK2N1,
ERH, HADHB, RAB5B, CASP2, NAB1, GLMP, ANKZF1, NREP, ASB1, RPS27, SRC, PPP2R2C, TIMMDC1, PPM1J, TMUB2, RHEBL1, C1QTNF7, DGKK, PCSK1N, LRP11, PSMC6, GPR75-ASB3, RPL35, TADA2A, KPTN,
RPL36AL, RPUSD4, MOG, MRNIP, C1orf54, SLC1A5, CNOT10, FARSA, MPPE1, KIRREL3, GPATCH2, RAB40B, ATP8A2, ZNF382, C16orf86, ADAM28, ZNF610, HSBP1L1, PABPC5, HSPA12B, CASP8, JUND

Decreased expression (146):
IRF2BP1, SAXO6, RAB3A, YIPF4, ABCA1, SUSD4, EMP3, ZBTB10, PPP1R16A, MCOLN2, H2AX, ZNF548, EXOSC4, ARHGAP25, EGLN1, ANKS3, TRO, IRF2, ATP7A, ZMAT3, UNC5B, NRG1, EEF1AKMT1, TERT, SETD9,
ACAT2, PLEKHG5, ZBTB33, FRMD8, GALNS, TAB3, DEDD2, ATP2B4, NPAT, CLCN2, TMEM144, TMC3, ZNF442, SLIT3, GJB7, SPATA2L, CD72, PGLYRP1, ELAVL3, RAB19, TMEM233, TTC39A, CHMP6, FREM1, SPOCD1,
ZNF860, OXTR, PRSS35, ZBTB32, NPIPA2, KLHL31, LINC02560, SATL1, MELTF, ABITRAM, NDNF, TRAPPC14, ALS2CL, CRACDL, FLACC1, ZNF723, IGSF10, RAPGEF6, WIF1, MMAA, CRIPTO3, SYT4, C2orf72, GHR, MEIOB,
SSUH2, MFNG, CYP19A1, GCK, SP110, FITM2, PDHA1, WDR17, HECTD2, HIVEP2, SUMF1, CCDC106, SLC45A3, H3C11, SLC4A4, IL13RA1, ADAM15, ADAMTS16, CCDC88C, MPPED2, RAD51AP1, KCTD9, CC2D1B, TRIM52, LRP2BP,
NPRL2, E2F8, ENTPD6, PHF6, DTWD2, TMED7, RHD, SNX13, COG1, TMEM151B, TBC1D15, ARMH3, APEX2, LANCL1, OTUD3, ATP6V1C2, ZNF576, CDK11A, ARMCX4, FAM81A, MAN1A2, PROSER1, MYO5B, MDFI, ZW10,
SLC52A2, CSMD2, PPP6R3, BUB3, KDM6A, SLC8B1, PCED1A, RLN2, TRIM4, B3GNT5, STPG1, BRMS1, TLN2, NUP205, GALNT18, EAF1, DOCK9, SCAI, SYT9, FXR2, MEGF6

Gene list: PSMD1
proteasome (prosome, macropain) 26S subunit, non-ATPase, 1. The 26S proteasome is a multicatalytic proteinase complex with a highly ordered structure composed of 2 complexes, a 20S core and a 19S regulator. The 20S core is composed of 4 rings of 28 non-identical subunits; 2 rings are composed of 7 alpha subunits and 2 rings are composed of 7 beta subunits. The 19S regulator is composed of a base, which contains 6 ATPase subunits and 2 non-ATPase subunits, and a lid, which contains up to 10 non-ATPase subunits. Proteasomes are distributed throughout eukaryotic cells at a high concentration and cleave peptides in an ATP/ubiquitin-dependent process in a non-lysosomal pathway. An essential function of a modified proteasome, the immunoproteasome, is the processing of class I MHC peptides. This gene encodes the largest non-ATPase subunit of the 19S regulator lid, which is responsible for substrate recognition and binding. Alternatively spliced transcript variants have been found for this gene.[provided by RefSeq, Jul 2010] (NCBI Entrez Gene Database, 5707)
